Screen: Cell-essential genes in UACC-893
Species: Homo sapiens
Database: BioGRID ORCS
Description: Genes with a Scaled Bayesian Factor (BF) greater than 0 were identified as fitness genes (hits) for this cell line in this CRISPR screen. The modified BAGEL analysis computed gene-level BFs by the sgRNAs by averaging them instead of summing them. A 5% FDR threshold was used.
Cells: UACC-893 (Mammary Gland Tumor Cell Line)
Setup: Timecourse, 14 Days
Phenotype: cell proliferation
Library: Human CRISPR Library v.1.1 (CRISPRn, knockout, Cas9)
Format: Pool, negative selection
Genes scored: 17995
Analysis: BAGEL
Hit criterion: Score.1 (Bayes Factor) > 0.0
Study: Behan FM (2019), PMID 30971826

Hits (1227):
LCE1E, RPL23A, RPL12, RPS11, LSM7, RPL8, EIF1AX, FAM86B1, TXNL4B, NCBP1, EAPP, PSMB6, CIAO3, FAU, PPIL1, NEDD1, RPS15A, NAPA, AQR, RPL15, RPL3, RPL27A, USP39, NARS1, XAB2,
SRSF2, INTS6, EIF2B2, POLR2G, HNRNPK, RPL37A, RPS19, GPX4, WDR33, SNAP23, WEE1, VPS25, UBL5, THOC2, SRP54, SPC25, SPC24, SNRPG, SNRPF, SNRPE, SNRPD3, SNRPD1, SNRPB2, SNRPA1, SMU1,
SF3B5, SF3B3, SF3B6, SARS1, RRM1, RPS7, RPS4X, RPS28, RPS23, RPS18, RPS12, RPL34, RPL21, RPL18A, RPA3, RPA1, RHEB, RGPD6, RBMX, RAN, PUF60, PSMD11, PSMC2, PSMB3, PSMA6,
PSMA3, PRPF38A, PRELID1, PPWD1, PPIAL4G, POLR2K, POLR2F, POLR2C, POLR2B, POLR2A, PLK1, PHAX, PCNA, NPIPA5, SNU13, MED6, MAT2A, KIF11, ISCA1, IPO11, HSPA9, H2BC9, H2BC7, GSPT1, FOXA1,
EIF4A3, EIF1, DTL, CTDP1, COPB2, CKAP5, CDK1, CDC27, BCL2L2-PABPN1, BCAS2, YJU2, SEC61A1, COPB1, EFTUD2, POLR2D, DHX9, PPP1R15B, CWC22, CCNA2, CDC5L, SUPT5H, SS18L2, RPL6, U2SURP, ATP6V0C,
LIAS, ERH, SF3A3, HNRNPL, INTS9, CRNKL1, UBR4, RPSA, PFDN6, TUBGCP3, VPS28, UBE2I, IGBP1, RPS8, EIF3A, SUPT6H, PHF5A, XPO1, CDC16, CCND1, MED11, MED28, DTYMK, POLR3A, POLD1,
LUC7L3, CHEK1, HMGCS1, LSM5, DHX8, PPIL4, TUBA1B, PAFAH1B1, ELL, RPS20, CDC37, RTF2, RPL13, H2BC3, ELOB, PSMC6, RBM39, UPF1, RUVBL2, POLR2E, PRELID3B, INTS11, LSM2, ATR, CENATAC,
TPX2, PSMA5, PSMD6, TOPBP1, RPL36, UBTF, SNUPN, CDC23, MTBP, DHFR, SRSF11, RBX1, CENPC, POLR1F, PSMD2, TICRR, PPIL2, PSMC4, NSF, NCBP2, EIF3F, RPL5, TANGO6, TSG101, POLA2,
SF1, ATP6V1B2, VCP, SPDL1, CDT1, RBM25, PSMC1, SIN3A, MFAP1, EIF2B3, CSE1L, RRN3, PRPF31, ANAPC10, DYNC1I2, CDC7, CAPZB, PHB1, RPS14, RBM17, CNOT3, RPL31, NCAPD2, ECD, ZCCHC9,
PRPF40A, HINFP, RPL19, RPS21, SRPRA, RAD17, PSMB4, DNM2, PRPF19, RPL11, RPAIN, SGO1, NAA38, NUP133, TUBG1, SEM1, ZNF207, PSMA2, ATP6V0D1, CEP192, PSMB5, RPAP1, UFD1, LSM4, RPS13,
KCMF1, DDB1, RPS3, SRSF3, EIF3D, MCM3AP, KPNB1, GTF2E2, CDC45, ADAR, USPL1, OGT, ICE1, TARDBP, TUBGCP4, MED30, GINS1, ISCU, NUP205, MED31, POLR2H, UBA52, DDX20, NUP85, EIF3B,
MED4, USP37, H2AC14, GINS2, SLU7, PSMB2, TOP1, ATP6V1C1, RING1, ALYREF, PSMD12, RPS15, CHD4, SNRPB, SLC25A26, AURKB, CDC20, VCY, GPKOW, ABCE1, WDR1, GMNN, IARS1, AKIRIN2, CLSPN,
SMNDC1, SART3, COPZ1, HNRNPF, DUT, MED22, KARS1, PSMA1, CDK4, CENPK, PSMC3, RPL23, GTF2B, CARS1, IK, DDX56, CCT3, NRDE2, EIF3G, NPAT, U2AF1, NUDT21, GPN1, NUP93, PRPF8,
PSMB1, PHB2, EIF2B4, MICOS10, KANSL2, DHX37, RPLP1, TTC1, THOC5, LYRM7, PSMA7, H3C13, KIF4A, CENPM, RPL27, PSMD1, PTPN11, BRF2, CCT4, SRP19, GBF1, LARS1, NOP56, NPLOC4, MAD2L2,
EIF3CL, SON, BUD31, SNRNP200, TUBGCP2, FECH, NUP160, RPL17, EIF3I, POLR2M, CHMP6, CLP1, KRAS, CDC123, PCYT1A, NFU1, SF3A2, ZNF830, TFIP11, HMGCR, RPS9, PSMD14, DONSON, TNPO3, RPS16,
SNW1, DHX15, ANAPC2, RPS24, ANKLE2, EIF2S3, COPA, CHMP2A, POLE, SNAPC4, TYMS, HAUS1, DDX39B, GYPE, SBDS, RPL30, LIN52, SMC4, CSNK1A1, CHERP, SSU72, RBBP6, SNRNP25, AHCTF1, COPS5,
RPL10A, NSL1, TRAPPC8, RRM2, HAUS3, PCBP2, ESS2, PDCD7, PIK3CA, EIF2B5, NAMPT, U2AF2, ZBTB35, POLR2L, PSMD13, RPL18, SNRNP27, URI1, PRIM1, SNRPD2, CTNNBL1, SRSF7, PPP1R10, DIMT1, SF3A1,
SDE2, YBX1, RFC3, PRAMEF5, WDR70, NDUFB9, ATP5MG, TXNL4A, NUP88, POLR2I, EIF3M, RPL7, UBAP1, SEC61G, DYNC1H1, GRPEL1, VIRMA, NRBP1, DHDDS, NRF1, PSMD7, NDUFAB1, CTR9, KIN, PSMA4,
TUT1, TUBGCP6, NUF2, ELOC, WDR43, TARS1, NUTF2, CTCF, MED27, COPS2, ANAPC1, RHOQ, RPL7A, ZC3H13, RPS5, NUP98, NDC80, RACK1, H2BC4, PLRG1, ARGLU1, CENPW, DHX16, NCAPG, PLK4,
MCL1, YTHDC1, AURKA, CAD, H2BC13, UROD, RUVBL1, POLA1, DDX18, POMP, ARF4, MRPS21, HNRNPC, RNPS1, FUBP1, EEF2, EPRS1, BCLAF1, BUD23, GEMIN5, ACTR2, YKT6, SNF8, PRPF6, TTC27,
PSMB7, DHFR2, BORA, CDK11A, DARS1, GEMIN4, PDRG1, EIF5, MEPCE, RPL26, GPN2, POLD3, SENP6, ARMC7, HSPA8, GTF2A1, HCFC1, RPL7L1, ATP6V1E1, GTF2F2, RPTOR, NDUFA5, WDR46, CCT8, COXFA4,
PDHB, SNRNP70, IPO13, GAK, SFPQ, H2BC6, RPL32, GOSR2, UQCRFS1, WDR25, RPA2, CSTF3, ARIH1, GINS4, AP1S2, DNAJA1, COPS6, ANAPC4, SUPT16H, SNRNP40, CENPE, SMC2, NUP155, H2BC21, XRN1,
TIPIN, EIF2S1, LSM3, CDC6, MED9, ADH5, LCE1F, MTOR, SAP18, DDX59, NDUFA11, DDX10, PPIA, ACTB, ATP6V1D, WBP11, WARS1, RPS27A, IMP3, CPSF3, XRCC6, NMD3, MED17, RIOK2, DNM1L,
TLK2, SNAPC1, RBM48, ATRIP, PLGLB2, RPL22, ZNHIT2, AFG3L2, RPL4, CSNK2B, CDC73, DNAJA3, PDHA1, SRRT, ALG1L1P, CFAP298, TUBA1C, TRIM49D1, RPS6, RPS2, POLE2, ERBB2, ZNF335, CCNK, USP8,
NDUFS2, GTF2F1, SEC13, DDX46, CCT7, COX20, UTP11, PGAM4, H2BC15, KIF23, RAD21, BANP, AKR1B15, MIS12, PI4KA, SDHB, PTPN23, NDUFS7, FKBP1A, MRPS25, GTPBP4, RBBP4, QARS1, EIF3C, RPL13A,
LTO1, ETF1, RNF4, BRD4, RPL14, BRF1, DUXA, BAMBI, UBA1, ATP5F1A, EIF2S2, RBM22, NFE2L1, KRTAP5-6, RAMAC, ARCN1, SUCLA2, UBC, MCM7, MED26, DHX38, SNRNP35, CENPN, NDUFA13, INTS3,
TUBGCP5, NIFK, TFRC, YY1, UBE2C, RFC4, MAK16, NFS1, SMARCB1, KANSL3, EIF5A, DCP2, RNF146, ATP1A1, NCAPH, MZT1, NKAP, ATP6V1H, RPL35, SBNO1, NAPG, PNPT1, RFC1, SF3B4, RFC2,
RNGTT, SLC7A6OS, FAM32A, ESCO2, NOPCHAP1, WFDC9, RPL38, EXOSC9, PISD, DCTN2, ISCA2, ELAC2, SMARCE1, CHAF1B, NDUFA6, FBXO5, TCERG1, ARID4B, TAF12, GFM1, RPAP2, INTS4, ARHGAP11A, GPS1, SRSF1,
COQ4, NOP58, CDC40, SMG5, NDUFS1, SLC9B1, FDX1, POLD2, H2BC11, ASCC3, H2BC8, PFDN2, CSNK2A1, NUP62, HAUS6, SRRM1, TIMM9, PLEKHM1, FAR2, USP10, WAPL, RNF113A, KAT8, NDUFB7, PRPF38B,
NDUFS5, PPP6R3, DHX30, CLTC, NDUFB10, CHAF1A, UBB, POTEI, METAP2, NUP214, PGD, PNO1, NDUFC2, ABT1, ALG11, ATP5PD, SMG1, COPS8, PDPK1, MED7, DDX6, SDAD1, PDS5A, ATP5MF, TIMELESS,
RNPC3, THOC7, H2AC17, RNF128, POLR3F, CCT5, TAF1, ACTR10, NEDD8, NVL, MED14, YPEL5, SF3B2, DNAJC8, PPP1R11, IER3IP1, RAE1, YARS1, KRTAP4-11, KRTAP5-10, BMI1, LSM6, UBA6, INO80, SRP72,
RAD1, GTF2E1, NDUFS8, TUBB8, SMARCC2, LTV1, RTF1, NUDT4, H2BC5, POLR1A, SDHC, NFYC, HMGA1, POLRMT, SEH1L, ACTR1A, TOMM7, GSTA5, HAUS8, ACIN1, RSL24D1, KNL1, CHMP4B, ZC3H18, DCTN6,
NDUFA3, GNAQ, MAD2L1BP, CACTIN, DDX24, RPL35A, E2F6, MPHOSPH10, GSDMB, RINT1, SYMPK, COX5A, NUS1, CUL3, MED10, LY75-CD302, THOC3, EIF4A1, ACAP2, MYC, UBE2H, HAUS5, TRMT112, REV3L, SMG6,
ANAPC5, EEF1A1, GEMIN8, HEATR1, NOP14, LCE2A, ATF2, POC1B-GALNT4, MRPS14, NSA2, NUP43, NDUFV2, DDX47, PABPN1, PRAMEF6, SSBP1, POLR3E, UBE2L3, VARS1, TMA7, AMY1B, MRPS22, BUD13, PNN, TBL1XR1,
POLR1B, POTEG, HAUS7, RBBP8, RRP9, COX10, EGR2, FCGR1BP, ZNF705D, CLCC1, EFR3A, INTS1, CFHR3, INTS8, CDK7, PWP2, AARS1, CDCA8, ACTL6A, ZMAT5, SFSWAP, HIGD1A, TFAP2A, BDP1, PPAN-P2RY11,
NUP58, ARHGAP11B, FAM204A, S100G, PCID2, PLA2G10, CIAPIN1, ZNG1A, FIP1L1, PPP1R2, TOX4, ESPL1, CYCS, RGPD2, NMNAT1, PAM16, OGDH, RPLP0, UMPS, STX18, HGS, RPAP3, UBR5, ERCC3, RFC5,
ASH2L, SKA3, WDR5, SETD1A, CLNS1A, TIMMDC1, TUBB, TBC1D3F, DEFB4A, VMP1, HAUS2, MASTL, TCEAL7, RMP64, TGS1, PRRC1, RANBP2, RBMX2, MCM2, TRAPPC3, NDUFB5, FSAF1, DBR1, NT5C3A, SRCAP,
RBM14, LIN54, MYBL2, USP12, GSDMA, PCGF1, POLR1C, CNOT7, BBS5, CDC42, PNISR, GNL2, OPA1, SRSF10, RRP12, TRRAP, WDR3, RNF20, NDUFA8, TRIM49, H2BC12, TPT1, ANAPC11, KRTAP9-4, RBM42,
MRPL51, PPP2R1A, HNRNPU, MTREX, USP18, RPS10, BET1, PMPCB, TSR2, GNL3, DPY19L4, CCDC59, FCF1, SLC38A2, BANF1, PSMD4, ZPR1, PSMC5, COPS4, AZI2, HSP90B1, XAGE3, UTP15, CDK9, HEPN1,
DLD, VDAC2, DDX54, TOMM40, POTEJ, CNTN1, CCNT2, IFITM3, GLRX5, VRK1, H2AC6, UTP20, HUWE1, GLE1, PHF20, COX7C, DENR, KDM5B, MAD2L1, CENPI, NDUFA1, CLCN3, NAT10, COPE, NDUFA9,
DPH3, NFYB, KIAA1143, KRTAP9-7, ERCC6-PGBD3, ZNF559, COPG1, DDA1, RICTOR, TCOF1, MIB1, F9, CSN2, NDUFB2, BCL2L1, USP36, FBXW11, FNTA, MTRF1, SPRR2G, DSN1, UPF2, NUFIP1, PPP4R2, CCAR1,
LCE5A, LCE2C, NDUFV1, ZNF85, POLR3K, WDHD1, BOLA3, AKR1D1, VPS13D, PTMA, TPR, CMC1, VHL, HSPE1-MOB4, TPTE2, SYF2, ZNF267, NGDN, RPS25, PSMD3, SSX2, GTF2H1, HAUS4, WDR12, RBBP5,
CPSF2, INTS12, RBM8A, HSF1, GGTLC2, BCCIP, MARS1, GABPA, PPA2, EIF4ENIF1, SMAGP, EIF4A2, ATP5F1D, TVP23C, SOS1, ZC3H8, EWSR1, EIF5B, MED20, COX6B1, CUL1, NUCLEOLIN, ZBTB7B, DDX5, RPLP2,
CNTN5, QRSL1, LGALS9, ORC1, KDM2A, BIRC5, CCT2, CCT6A, LLPH, DNAJC17, NDUFB8, RNF212B, UBE2N, NDUFB1, ANG, LCE1A, CPSF6, TMEM183A, HSPA5, MUL1, WAC, WNK1, ZNF69, CDCA5, TRIAP1,
BNIP1, MRPS11, HARS1, CWC25, INTS7, RPL36A, TTC19, BOD1L1, DDX52, KANSL1, LCE2D, LINC02910, NAA15, MRPS27, SYVN1, PNMA6A, PRMT5, ATXN10, RCN1, GEMIN7, DEFB129, EXTL2, OTUD4, ZNF124, UNC79,
DDI2, MDN1, HSF2, ILF3, COX6C, ELP4, NOL10, ZNF407, KRTAP25-1, TSPAN31, KRTAP21-1, CCNH, LRRC1, MED21, PMPCA, ZMAT2, PABPC1, THAP1, IREB2, UQCRH, SRFBP1, SLC30A9, HNRNPA1L2, SPAG5, ZNF486,
MLX, BNIP3, EBNA1BP2, SLC39A10, RMP24, UTP25, UTP18, PSTK, LIN9, PDCD11, YWHAE, ATP6V0B, TFAM, BIRC6, MAPK1, PTPN20, HSP90AB1, DAP3, CCDC152, ATP5F1B, ANKRD36, KLRF2, LENG8, IPO7, PDSS1,
RGS13, FGFR2, PRPF18, EEF1B2, DDX42, RRP7A, EIF1AY, INCENP, 729574, CAPZA2, ITGB5, CAND1, RPL37, MRPS10, C2orf76, MCM6, DLAT, TRAPPC1, THAP5, TUFM, IMP4, SPDEF, INTS2, NEK2, RIOK1,
LUC7L2, YARS2, ZNG1C, DCTN5, PPP1R7, SCFD1, USP15, RNF168, H3-3B, CHCHD4, CNEP1R1, MCRS1, ILF2, SSX4, EZH2, POLQ, MRPL50, MLST8, EXOC3, KRTAP5-1, PPP4R3A, KIF14, CBX3, PPP1R14B, CIMAP3,
EIF4G2, NUP54
